# CPC019 VCAP 6H-BRD-A70311631-10.0

Organism: Homo sapiens
Source: Enrichr library LINCS L1000 Chem Pert
Set type: genes differentially expressed after treatment with a drug or compound
Resource: https://clue.io/

Up-regulated or higher (21):
ADSL AHNAK ALDH18A1 AMZ2 ASMT ATP2B2 ATXN7L1 AURKA C5 CD163 CHD3 COPZ2 DSP EHD1 ELK4 GRID2 HADHB HOXA11 RETREG2 RSU1 SKIC2

Down-regulated or lower (37):
PREPL, NPRL3, ZNF629, MVB12B, P2RY2, KCNA10, ARID4B, WNT7A, ADA, IFT81, ZNF83, ALDH7A1, P2RY14, CYLC1, ABCC5, IGF1R, ZNF148, ZNF862, CDC42EP4, IFT74, NRG1, RBCK1, P2RY13, CACNB2, ARHGAP25,
YRDC, ZNF821, IDH3A, MOG, BMP3, CLCNKB, PRR5, STK38, FBLN2, ITPR1, COMMD8, ITGB1BP1
